Organism: Homo sapiens
Source: Harmonizome dataset LINCS L1000 CMAP CRISPR Knockout Consensus Signatures
Set type: gene perturbation
Association: gene-gene associations by differential expression of gene A following perturbation of gene B
Measurement: gene expression by L1000 assay

Increased expression (250):
PUF60 ZDHHC6 GAS1 CXCL5 SYNM TNC SRPX CHRDL1 NFIB HELLS HEATR1 C7 GAPDH GOLGA8A TPM2 CXCL6 DES MPDZ SORBS1 SLC43A3 SFRP1 CARMIL1 MCAM HSPA1A ALDH1A3
SPOCK1 ABLIM1 C1S PROM1 C1R EEF1D MAOB CXCL1 UGT2B28 MATN2 HNRNPA1 MTUS1 CYB5R2 AKAP12 SLIT2 COL14A1 ADH1B MYBPC1 SETBP1 IRS2 KRT23 MBD1 LRIG1 CRYAB SACS
RBPMS CSRP2 ALCAM ARHGEF10 AOX1 NES SERPINA3 IGFBP2 PALMD ADAMTS5 GPM6B CXCL12 CFH KRT14 LHFPL6 LCP1 TMBIM6 C3 LTBP2 IGF1 DPT TSPYL5 TUBB6 CCL21 FBLN5
LIMCH1 PDE4DIP TNS1 OXTR MMP3 ADAMTSL3 GLA RET KLHL41 KLK6 NRCAM PDGFRL FHL1 GSDME EIF6 CHEK2 PDE4B NOTCH2NLA RBM39 INSR SCRIB PTPRE ACSL1 ANO1 EIF2S3
TNFRSF10B TFAP2C WNT5A PLSCR4 COL4A1 FMO3 PLCE1 DZIP1 TMEM100 RCAN1 LPP CDH2 NUCLEOLIN UGT2B4 DMD SRSF5 PDLIM5 CHST3 PXDN TYRP1 KCTD3 ADAMTS1 HNRNPA2B1 MFAP5 SOBP
PNISR DST PDLIM4 IL1R1 CYP1B1 SYBU FNBP1 FABP4 APOD ACTA1 MYOZ2 SHCBP1 F3 BIN1 BICC1 ASRGL1 PRUNE2 GPC4 ADGRL2 TMCC1 ARGLU1 PAPPA LEPR ADGRG2 SLF2
KLK10 SNRNP70 NNMT FGL1 GRB14 PFKFB3 CALCA SMTN KHDRBS3 MIPEP MME HSD11B1 NR2F2 AGPAT5 KRT7 NFASC RBM26 BMP6 DDX21 MYH11 FXYD6 SLC26A2 MYL2 WWTR1 PLOD2
FADS1 AMIGO2 SMC1A ITGA7 SASH1 HMG20B EIF5A CASP2 ELF1 PDLIM3 GPAA1 SORBS2 PDZRN3 ADAMTS9 PKD1P1 FBLN2 TTN KLHL21 HNRNPAB HMGN5 ABCA8 ISLR MT1X FSTL1 TRPC1
RAPSN NPIPA1 MGLL BCHE BUB3 PSD3 CYP2B6 CHCHD7 HSPB8 LUC7L3 TRAF5 CPS1 LPGAT1 RPS4Y1 MFAP3L FERMT2 CASQ2 BBX KLF6 LONP2 NAT1 CNOT7 SRRT HMGCS1 HNRNPL
TNFAIP3 ADCY9 GBA1LP EOGT SCGB1D2 RAP2A OGN TAF1D FAM13B LAMP1 SCUBE2 DAAM1 PSPC1 SEMA6A SLC52A2 MMP1 PCOLCE2 C8orf33 FANCI SCGB2A2 MEOX2 MPPED2 GINS3 ESR1 ENPEP

Decreased expression (248):
SYNGR3 CASP10 GNAS CXCL10 CEACAM6 JCHAIN CLEC2B AKR7A2 SIRT3 ID1 S100A9 TM4SF1 EVI2A CXCL11 RNASE6 CLEC7A GJA1 PLBD1 IFITM1 F2RL1 S100A8 LPAR6 GPR65 H1-2 GALNT3
GIMAP6 LGALS2 ID3 FGFR3 GSTM3 LEF1 DCK ACOT13 KRT19 CLIC3 TMEM158 TGFB1 NMU DMBT1 ISG15 HOPX MAGEA3 DYNLT1 ENC1 PTPN22 SERPINA1 LYZ ITGAM CHKB MARCKSL1
PGGHG MECOM GBP1 CXCL9 AAMDC PEG10 AKR7A3 HLA-DQA1 LCN2 LRRC17 SSX1 CD55 RALB COPS4 APOBEC3G SERPINI1 REEP5 TAX1BP3 ASNS IFI30 BIN2 PDGFC DUOX2 GPR171 PAK1
ANXA4 CTNND1 OLFM4 TMEM50B H2AC6 CDC42 S100A10 CD48 SAMSN1 FPR1 CAPZB S100A2 C1QA CLDN4 RNASE1 AREG PCP4 CLCA1 HDDC2 MRPL40 PIP5K1B PRSS3 CLDN7 CEMIP TPSAB1
GZMA POLB MXRA7 LY96 C3AR1 RCN2 MDK AOC1 STYXL1 HSD11B2 MAP7 GIMAP4 SGCB CTSZ CAPRIN1 SCO2 SNX10 RNF141 ADSL COMMD3 ALOX5 CDA CCL14 CEACAM8 NDUFB5
SLC6A8 IFI44L PRSS8 MRPL17 CTSS ARG2 C5AR1 MED28 DPM3 KRT18 RSAD2 MPP1 AP2B1 KLRB1 CTSE MAPK1 CHAC1 GASK1B PIGP CPA3 ALDH3A2 IFIT1 BACH1 TMEM126B IL2RB
DEFA4 GZMB CAMK2N1 DHRS9 EPCAM CYTIP TSPAN6 RASGRP1 IL32 CD86 ITK VAMP5 GALC CCDC85B CREM VIL1 MPC2 SNRPD2 CHMP5 RNF19B PAAF1 RIMS3 SPINK4 MGAM CD2
MLF1 ELL2 G6PD HK2 CPE SCARB2 NDUFS4 GBP2 GLUL NCF2 PPT1 AP3S1 SH3BGRL3 TALDO1 PRDX4 NBL1 IDO1 GTF2H5 SELENOP DENND1B CCR5 SLC25A46 PLS3 TBL2 TLR1
MAGEA10 SPTSSA WARS1 GM2A GCG FXYD3 TMPRSS2 PGD POU2AF1 GNA13 APOBEC3B CEBPD RGS16 ATP8A1 COLEC12 BPI KRT20 HIC2 HPRT1 ATP6V1F OAS1 SORT1 HACD3 TMEM135 SLC2A5
DNASE1L1 HBD GOLT1B ZNF277 SST AP1S1 TYROBP RPS5 TSPAN5 POLR2L TMEM230 CETN2 TLR4 TFDP2 PKM CTBS DEAF1 LRRN3 PEA15 TMEM14A XCL1 ZNF195 MMP11

Gene list: SRGN
serglycin. This gene encodes a protein best known as a hematopoietic cell granule proteoglycan. Proteoglycans stored in the secretory granules of many hematopoietic cells also contain a protease-resistant peptide core, which may be important for neutralizing hydrolytic enzymes. This encoded protein was found to be associated with the macromolecular complex of granzymes and perforin, which may serve as a mediator of granule-mediated apoptosis. Two transcript variants, only one of them protein-coding, have been found for this gene. [provided by RefSeq, Jul 2010] (NCBI Entrez Gene Database, 5552)
Link: https://ncbi.nlm.nih.gov/gene/5552
